Organism: Homo sapiens
Source: Harmonizome dataset CMAP Signatures of Differentially Expressed Genes for Small Molecules
Set type: small molecule perturbation
Association: gene-small molecule associations by differential expression of gene following small molecule perturbation
Measurement: gene expression by microarray

Increased expression (100):
CSPP1, TRAPPC13, NRXN3, MAF, H1-3, OAS1, NSD3, ZNF174, EIF4EBP2, LMAN1, AIM2, ATP11A, SERPINB3, PER1, ZFYVE9, WDR33, MIS18BP1, TANC2, RDX, GIT2, PRB1, ZNF253, MPZL1, PRRG2, AP4S1,
CLCA1, TAFAZZIN, PIP5K1A, LY6G6C, SNAPC3, KIAA0232, DRP2, RPAIN, SMG7, DNAAF2, HES2, CNIH3, DNAL4, ZNF675, FGF2, XIAP, INPP5B, R3HDM1, SLC7A8, NELFA, FGF5, UPF3A, ZNF551, ENTPD4, KAT6A,
CFLAR, ZNF79, MAPK14, SEC23IP, HDAC9, LOC202181, EIF4G3, METTL16, PDS5A, HERC4, SPATA2L, TNFAIP2, GABARAPL1, ZNF580, ATP8A1, MLLT10, THRA, ZNF778, DNAJC4, EN2, DHX9, TNC, MTHFR, PDE11A, GABPA,
PTPRF, PRKAB2, TBX10, GTPBP4, ANP32A-IT1, NOTCH1, RPL35A, SLC4A4, ZMYM5, ABCA7, KLF12, NCKAP1, GRM8, ZNF358, ATRX, DIMT1, WNT7A, RGS5, TTLL7, IFIH1, RNF19B, HIRA, DIP2A, SMG6, COL3A1

Decreased expression (99):
- ACADSB (acyl-CoA dehydrogenase short/branched chain)
- ACTG2 (actin gamma 2, smooth muscle)
- AFAP1 (actin filament associated protein 1)
- ANKEF1 (ankyrin repeat and EF-hand domain containing 1)
- ANKFY1 (ankyrin repeat and FYVE domain containing 1)
- APH1B (aph-1B gamma-secretase subunit)
- ARHGAP45 (Rho GTPase activating protein 45)
- ASH1L (ASH1 like histone lysine methyltransferase)
- ATP8B1 (ATPase phospholipid transporting 8B1)
- AXIN1 (axin 1)
- BEX4 (brain expressed X-linked 4)
- BGLAP (bone gamma-carboxyglutamate protein)
- C1orf115 (chromosome 1 open reading frame 115)
- CARD8 (caspase recruitment domain family member 8)
- CCNO (cyclin O)
- CENPT (centromere protein T)
- CLSPN (claspin)
- COLGALT2 (collagen beta(1-O)galactosyltransferase 2)
- CPA4 (carboxypeptidase A4)
- CTSK (cathepsin K)
- CYP26B1 (cytochrome P450 family 26 subfamily B member 1)
- CYP27B1 (cytochrome P450 family 27 subfamily B member 1)
- DBF4B (DBF4B-CDC7 kinase regulatory subunit)
- DGKZ (diacylglycerol kinase zeta)
- DHX57 (DExH-box helicase 57)
- DLL3 (delta like canonical Notch ligand 3)
- EDC3 (enhancer of mRNA decapping 3)
- EDC4 (enhancer of mRNA decapping 4)
- EPHA4 (EPH receptor A4)
- EVPL (envoplakin)
- FAM222B (family with sequence similarity 222 member B)
- FARP2 (FERM, ARH/RhoGEF and pleckstrin domain protein 2)
- FSTL3 (follistatin like 3)
- GNAZ (G protein subunit alpha z)
- GTF3C5 (general transcription factor IIIC subunit 5)
- HLX (H2.0 like homeobox)
- IFI30 (IFI30 lysosomal thiol reductase)
- IFT56 (intraflagellar transport 56)
- JCAD (junctional cadherin 5 associated)
- KLHL36 (kelch like family member 36)
- LMBR1L (limb development membrane protein 1 like)
- LONRF3 (LON peptidase N-terminal domain and ring finger 3)
- LPAR4 (lysophosphatidic acid receptor 4)
- LPCAT1 (lysophosphatidylcholine acyltransferase 1)
- LRRC49 (leucine rich repeat containing 49)
- MAMLD1 (mastermind like domain containing 1)
- MANBA (mannosidase beta)
- MCM9 (minichromosome maintenance 9 homologous recombination repair factor)
- METTL25B (methyltransferase like 25B)
- MICAL3 (microtubule associated monooxygenase, calponin and LIM domain containing 3)
- MICALL2 (MICAL like 2)
- MT1F (metallothionein 1F)
- NADSYN1 (NAD synthetase 1)
- NDE1 (nudE neurodevelopment protein 1)
- NKX3-2 (NK3 homeobox 2)
- NUBP2 (NUBP iron-sulfur cluster assembly factor 2, cytosolic)
- OCLN (occludin)
- ORC1 (origin recognition complex subunit 1)
- OSBP2 (oxysterol binding protein 2)
- PDE8B (phosphodiesterase 8B)
- PGCKA1 (PDCD10 and GCKIII kinases associated 1)
- PHC1 (polyhomeotic homolog 1)
- PIP5K1C (phosphatidylinositol-4-phosphate 5-kinase type 1 gamma)
- PLEKHJ1 (pleckstrin homology domain containing J1)
- POU2F1 (POU class 2 homeobox 1)
- PPIP5K1 (diphosphoinositol pentakisphosphate kinase 1)
- PRKX (protein kinase cAMP-dependent X-linked catalytic subunit)
- RHBDF2 (rhomboid 5 homolog 2)
- RIN1 (Ras and Rab interactor 1)
- RNF123 (ring finger protein 123)
- RPAP1 (RNA polymerase II associated protein 1)
- RPL7A (ribosomal protein L7a)
- RPS6KA4 (ribosomal protein S6 kinase A4)
- SEC61A2 (SEC61 translocon subunit alpha 2)
- SERINC5 (serine incorporator 5)
- SFMBT1 (Scm like with four mbt domains 1)
- SLC12A8 (solute carrier family 12 member 8)
- SOX12 (SRY-box transcription factor 12)
- STARD13 (StAR related lipid transfer domain containing 13)
- SUGP1 (SURP and G-patch domain containing 1)
- TBC1D12 (TBC1 domain family member 12)
- TMCC2 (transmembrane and coiled-coil domain family 2)
- TMEM121 (transmembrane protein 121)
- TMEM51 (transmembrane protein 51)
- TNNI3 (troponin I3, cardiac type)
- TRAF5 (TNF receptor associated factor 5)
- TRIM45 (tripartite motif containing 45)
- TRMU (tRNA mitochondrial 2-thiouridylase)
- TRPM4 (transient receptor potential cation channel subfamily M member 4)
- URB2 (URB2 ribosome biogenesis homolog)
- USB1 (U6 snRNA biogenesis phosphodiesterase 1)
- USP5 (ubiquitin specific peptidase 5)
- WDR46 (WD repeat domain 46)
- ZBTB39 (zinc finger and BTB domain containing 39)
- ZNF177 (zinc finger protein 177)
- ZNF227 (zinc finger protein 227)
- ZNF696 (zinc finger protein 696)
- ZNF701 (zinc finger protein 701)
- ZNF85 (zinc finger protein 85)

Gene set: disopyramide-7276
